Gene list: AD-66-NO48_0.1uM
Species: Homo sapiens
Database: Harmonizome dataset NIBR DRUG-seq U2OS MoA Box Gene Expression Profiles
Description: Dose=0.1uM, Glyburide, K(ATP) Channel Blockers targeting KCNJ8, KCNJ11, ABCC8, ABCC9 (Novartis, 3488)
Link: https://pubchem.ncbi.nlm.nih.gov/compound/3488
Set type: drug perturbation
Association: gene-drug perturbation associations by differential expression of gene following drug perturbation
Measurement: gene expression by RNA-seq

Increased expression (12):
RPS15, RPLP2, RPLP1, TMEM258, C19orf33, TBCB, COX6B1, UBA52, NDUFA3, TMSB10, ATP5MC1, NDUFB10

Decreased expression (9):
- RBPJ (recombination signal binding protein for immunoglobulin kappa J region)
- NFKBIA (NFKB inhibitor alpha)
- SF3B6 (splicing factor 3b subunit 6)
- TOR1B (torsin family 1 member B)
- GFM2 (GTP dependent ribosome recycling factor mitochondrial GFM2)
- RPL11 (ribosomal protein L11)
- RXYLT1 (ribitol xylosyltransferase 1)
- HHATL (hedgehog acyltransferase like)
- MAGED1 (MAGE family member D1)
